Organism: Homo sapiens
Source: Harmonizome dataset NIBR DRUG-seq U2OS MoA Box Gene Expression Profiles
Set type: drug perturbation
Association: gene-drug perturbation associations by differential expression of gene following drug perturbation
Measurement: gene expression by RNA-seq

Increased expression (7):
- TRAP1 (TNF receptor associated protein 1)
- GAPDH (glyceraldehyde-3-phosphate dehydrogenase)
- PQBP1 (polyglutamine binding protein 1)
- SLC16A6 (solute carrier family 16 member 6)
- RRP9 (ribosomal RNA processing 9, U3 small nucleolar RNA binding protein)
- MYL6 (myosin light chain 6)
- PMEPA1 (prostate transmembrane protein, androgen induced 1)

Gene list: BD-85-GY20_0.1uM
Dose=0.1uM, 3-Benzyl-7-hydroxy-4-methyl-2H-chromen-2-one, 17beta-Hydroxysteroid Dehydrogenase Type 3 (17beta-HSD3) Inhibitors targeting HSD17B3 (Novartis, 5338538)
Link: https://pubchem.ncbi.nlm.nih.gov/compound/5338538
